CPC018 HT29 6H-d-64131-10.0
Homo sapiens, Enrichr library LINCS L1000 Chem Pert

Set type: genes differentially expressed after treatment with a drug or compound
Resource: https://clue.io/

Up-regulated or higher (122):
CAV1, COX7C, BATF, CCDC106, ARHGAP28, BAHCC1, CSNK1G1, TCERG1, POP4, TSC22D3, DNASE1L1, PXMP2, FRMPD1, ITPR1, CALM1, AP1M2, FAM149B1, BIN1, CPN2, ANXA11, F11R, ATG9A, FBLN1, LCOR, LAMA2,
BLTP1, APOE, AHSA1, AP2S1, C1orf35, EPPK1, HLTF, ENSA, ATXN2L, CLU, CACNG5, CCR9, ACSF2, CEP72, ADAM28, COPE, DSG2, PTPN21, DNAI2, IQSEC3, PLEKHH3, CDH17, CLN8, CCL18, TSPAN3,
ASIC2, BBX, REX1BD, CUL5, BCLAF1, AZGP1P1, FGF5, IL6ST, ASXL2, P4HTM, ILK, CREB3L1, SH3BP5, CUL4B, NFATC3, CPA2, CDC40, TMEM230, HNRNPAB, DKK3, CDH16, CACNG4, PIGB, HSPG2, BAP1,
HEBP1, ANKRA2, CMKLR1, ATP2B3, RBCK1, CCHCR1, IDH3A, ASMTL, ACTL8, EMSY, ARHGEF15, RBMX, ATP2B1, DCAF6, IKBKB, ANGPTL2, NEUROG3, HOMER2, AKR1B1, JPT2, CREB1, RFC5, P2RY2, CDC14B, ENPP1,
SORBS3, HCN2, EPS8L1, TMEM106C, EPHA3, ITGB3BP, HLF, H3C11, ARIH2, APBB1, RADX, HLA-DRA, CHRNA4, BLVRB, C1QA, CAPN9, CTBP2, CAPZA2, IDH3B, ARHGEF3, APMAP, CHD8

Down-regulated or lower (47):
- ABCC6 (ATP binding cassette subfamily C member 6)
- ABCC8 (ATP binding cassette subfamily C member 8)
- ACO2 (aconitase 2)
- AKR1C1 (aldo-keto reductase family 1 member C1)
- AMOT (angiomotin)
- ANKRD2 (ankyrin repeat domain 2)
- ATXN7L1 (ataxin 7 like 1)
- AURKA (aurora kinase A)
- BABAM2 (BRISC and BRCA1 A complex member 2)
- BTF3P11 (basic transcription factor 3 pseudogene 11)
- CALU (calumenin)
- CARMIL1 (capping protein regulator and myosin 1 linker 1)
- CDC42BPA (CDC42 binding protein kinase alpha)
- CEP57 (centrosomal protein 57)
- CHIC2 (cysteine rich hydrophobic domain 2)
- CRYZ (crystallin zeta)
- CTTN (cortactin)
- DDX3X (DEAD-box helicase 3 X-linked)
- DKC1 (dyskerin pseudouridine synthase 1)
- DR1 (down-regulator of transcription 1)
- DSP (desmoplakin)
- ELK4 (ETS transcription factor ELK4)
- FAM120A (family with sequence similarity 120 member A)
- FKBP1A (FKBP prolyl isomerase 1A)
- GAR1 (GAR1 ribonucleoprotein)
- GFPT1 (glutamine--fructose-6-phosphate transaminase 1)
- GNG11 (G protein subunit gamma 11)
- GRB14 (growth factor receptor bound protein 14)
- GRID2 (glutamate ionotropic receptor delta type subunit 2)
- GUF1 (GTP binding elongation factor GUF1)
- HIF1A (hypoxia inducible factor 1 subunit alpha)
- KAZN (kazrin, periplakin interacting protein)
- LDLRAP1 (low density lipoprotein receptor adaptor protein 1)
- LIN7A (lin-7 cell polarity scaffold A)
- MAPKAPK2 (MAPK activated protein kinase 2)
- NOS3 (nitric oxide synthase 3)
- NR0B1 (nuclear receptor subfamily 0 group B member 1)
- NR0B2 (nuclear receptor subfamily 0 group B member 2)
- NUS1P3 (NUS1 pseudogene 3)
- PLCB3 (phospholipase C beta 3)
- PRB1 (proline rich protein BstNI subfamily 1)
- PROS1 (protein S)
- PTK2B (protein tyrosine kinase 2 beta)
- RECK (reversion inducing cysteine rich protein with kazal motifs)
- RPAP1 (RNA polymerase II associated protein 1)
- TDRD3 (tudor domain containing 3)
- WSB1 (WD repeat and SOCS box containing 1)
